Organism: Homo sapiens
Source: Harmonizome dataset LINCS L1000 CMAP CRISPR Knockout Consensus Signatures
Set type: gene perturbation
Association: gene-gene associations by differential expression of gene A following perturbation of gene B
Measurement: gene expression by L1000 assay

Increased expression (249):
S100P, KRT14, POSTN, CSTA, DKK1, LTF, BAMBI, CCN2, IFI27, FXYD3, EGR1, DUSP6, GPRC5A, TCN1, H2AC6, PDLIM1, ISG20, RHCG, IGFBP6, MNAT1, PCNA, FOSL1, PI3, PHLDA1, SPRR3,
SULT1C2, HSPA1A, VEGFA, IL1RN, SERPINB5, CDKN1A, CA12, ECM1, SERPINB1, KRT13, TGIF1, MUC5B, RPL14, KRT15, RCAN1, CXCL8, S100A10, S100A9, CHAC1, GPX1, EMP1, CD9, LGALS3, ZMYM2, SERPINB2,
TCTA, JAG1, AGR2, CST1, SMOX, SAT1, NT5E, EPHA2, RGS2, CSTB, PHLDA2, TPM4, BPGM, COL5A2, CEACAM5, AKR1B10, MALL, SOX9, TPM2, YTHDF1, ALDH1A1, KRT19, CXCL13, ANXA5, COCH,
LY6D, AKAP12, SMAD3, FKBP11, CAV1, CRYAB, CENPE, AIM2, KRT16, ATF4, RRAGD, SPINT2, VPREB1, ANXA2P2, MYBPC1, CD58, IFITM1, H1-2, RBM47, KRT6A, BIK, INHBA, AFF1, S100A8, IFIT3,
SPRR2B, CXCL1, CHST11, POU2AF1, TFF1, IGLL1, KRT7, TSPAN1, MMP1, ANXA2, BCL2L1, FABP5, IER3, SERPINB3, NME4, RAMP1, UBE2L6, CXCL3, GEM, APOD, GSPT2, RAPGEF2, CRYBG1, MAGEA3, TSPAN8,
INPP4B, ACTA2, CXCL5, CRCT1, HSD17B11, CTSH, CTSK, ZNF185, IRF7, TAF10, MT2A, QRSL1, MLPH, GSTP1, IFITM2, DHRS7, NOP53, HMGA2, SCPEP1, TNFRSF12A, CST3, PHF11, TRIOBP, MRPL57, RAB25,
TRIM22, GABRP, SLC6A14, TESC, MZB1, C1S, SMAGP, CTSB, SSR4, RHOB, LAMC2, RPS27L, POLR1D, HBEGF, BMP2, PCOLCE2, TM4SF1, REXO2, RPL36, FERMT1, PSMD10, TGM2, TRIP6, COG2, RXYLT1,
MAPKAPK2, ELK3, CRNN, IL1B, DNAJB9, SNHG14, POPDC3, STC2, SRPX, SNHG32, BCL2A1, DRC9, GMDS, CYP1A1, DNAJC15, SPRR1B, TCTN2, PALLD, SYNE3, SLC2A5, PITX1, SPOCK1, MMP9, RBM34, MT1H,
QDPR, ADRB2, COL6A3, AEN, TCL1A, BTG1, PSMB9, SH3BGR, GPI, CD59, SRGN, DPH5, SLC14A1, CEL, CYP24A1, ENAH, CLCN3, S100A7, ARMCX6, SMCO4, ETHE1, LMCD1, MXRA7, SPR, DPYSL2,
TIMP4, ATOX1, C19orf53, STON1, DSG3, AMH, KRT6B, ADAMTS5, MSMB, ELF3, H1-0, CYP26B1, MAGED1, BGN, RRAS, NEBL, RNF141, SCEL, DSTN, ATF3, TRIP10, FZD7, CST4, LGALS4

Decreased expression (250):
DLK1, STK10, PEG3, OLFM1, SLC38A1, FBXO21, SLC25A13, PHACTR2, SST, IL1R1, DNAJA3, NPTX2, COL4A5, NBPF10, INPP5A, MAP7, C7, NMU, SDC2, GSTA1, PEG10, SCG5, PLAGL1, FGFR3, ATP2A3,
NAV2, RAPGEF5, INSIG1, C4BPA, WT1, TMT1A, EIF5A, PSRC1, GUCY1A1, RAD23B, SGK1, PDPK1, CADM1, ZNF331, GNAS, GREB1, KCNK3, HELLS, TCF21, SLCO3A1, CYP2B6, DEGS1, VTCN1, ARID4A, HOXD1,
SORL1, SLC3A1, RAB20, SPTSSA, EMP2, PCP4, PDE2A, COLEC11, CDS1, GPM6B, QPRT, GSTM3, ADGRL2, CAMKK2, ASRGL1, BCL11A, SLC47A1, BTBD3, NCAM1, FRY, DPYSL3, MT1M, PCSK6, BRD4, MEIS2,
EXPH5, CHST1, ARNT2, CD1E, FOLR1, HGSNAT, ZBTB10, THBS1, MSH2, NOTCH2NLA, GCG, PDE8A, HCRTR1, FGFR2, RTN1, C1orf115, ESYT1, ETS1, CNNM4, ACAT2, IMPA2, ALB, SERPINA7, FOXM1, RNASE1,
COL11A1, MUC16, NDNF, TMED5, SPON1, USP22, ESR1, TRIP13, SRPRA, LAPTM4B, SEZ6L2, COBLL1, SARAF, C4BPB, EML4, POGLUT2, TSPYL1, LMNB1, REC8, BLTP2, USP13, HLA-DQA1, RNF38, UGT2B28, CPS1,
IPO9, NXN, ST6GALNAC5, GAL, LYN, CCL2, REEP1, PAX6, GPM6A, DCPH1, HOXA5, CBS, ARG1, SC5D, GSE1, ENC1, AUTS2, ITPR1, SCARB2, SUPV3L1, BEX3, FCN3, TSPYL5, PAFAH1B1, KIF1A,
LRIG1, KLHL23, SOSTDC1, ACSM3, STMN2, IDH2, TENT4A, ATAD2, HYOU1, ZCCHC14, TARDBP, GATM, RTN2, UCP2, ADGRA3, PLLP, LEPROT, BRD2, ADARB1, GTF2I, PBLD, PEA15, RHOBTB3, EIF4G1, PHTF2,
PDE10A, NPTX1, ABCB1, CPB1, ELAC2, PDAP1, FZD1, SEMA3C, GNMT, APLP2, SLC7A8, ROBO1, HPD, SEMA4C, KLF3-AS1, ATP7A, SMC3, RAD21, EPHA4, OSMR, LPCAT1, PARP2, ZNF623, CPM, DPYD,
LRRC40, MAPK1, CTSA, ATP8A1, DDAH1, SFTPC, PCK1, RAB15, LANCL1, CHP2, TULP3, CDH2, PER3, PDZRN3, TXNIP, HCRT, DAZAP2, CNNM3, SV2A, AQP8, SDHA, FXYD6, TAF15, PCDH17, UBR7,
NUCKS1, CD40, HADHA, CCNA2, IARS2, PROM1, RPS6KA5, SETD6, UBE4B, NPR3, RBL2, IRX5, RNF115, CHD4, CHD8, ATP1A1, IFT122, KIF14, MYL9, GPC3, PLEKHM1, RGS16, HAT1, CA2, PTDSS1

Gene list: HASPIN
Link: https://ncbi.nlm.nih.gov/gene/83903
